CPC008 MCF7 24H-BRD-K96072942-10.0
Homo sapiens, Enrichr library LINCS L1000 Chem Pert

Set type: genes differentially expressed after treatment with a drug or compound
Resource: https://clue.io/

Up-regulated or higher (70):
AAGAB AASS ABCC5 ADA ADAMTS8 ADCK2 ADCYAP1 ARHGAP19 ASMTL BRD3OS CACNA1I CARD8 CCR1 CDC42EP4 CDH17 CEP104 CLEC16A CNPPD1 COL19A1 COL4A3 CYP1A2 DHX38 DPYSL4 DUSP26 ENTPD4
EPB41L1 GAPDH IDUA IMPG1 ITIH3 KAZN KCNC3 KCNJ12 KCNQ2 KCNS3 KCTD14 LDLR LGR4 LOC100507619 MAPRE3 MARS1 MRPL15 MVB12B NOP14-AS1 NOX4 NPHP4 NPHS1 NPHS2 NR4A1 NRXN3
NTRK2 NUCB1 NYX PATJ PPP2R5B PPP6R1 PRPF18 PRR16 SERPINA6 SFI1 SNHG20 SRCAP TBC1D1 TDRD3 ULK2 WASHC3 ZWILCH ZWINT ZXDB ZXDC

Down-regulated or lower (105):
HADH, CIRBP, CXCR3, METRN, BCLAF1, HMGCR, ACRV1, CA12, POLB, ADGRG3, CDK19, B4GALT3, ARMH3, ITGA10, SEC22B, ATP2B1, AMZ2, HLA-DRA, RETREG2, CISD1, ALDH4A1, AMT, BACE2, CEP83, CD207,
CRISP1, LSR, ACTG1, PSME2, UFM1, CGGBP1, OPLAH, ZNF586, ARHGAP28, DCP1A, NFE2L2, CYP1A1, GABRB3, ERAP1, TMEM230, CASP10, CREBZF, CACNB1, CPNE3, CASP6, CCL18, IL6ST, H2BC8, AKAP13, BAHD1,
PIN1, CYLD, ZSCAN12, DLEC1, TPD52L2, BLOC1S1, CLDN18, ARL4C, UBE2L6, DHRS2, BFAR, ATP2C1, KHDC4, DOCK6, EBP, ALMS1, UBE3C, GH1, ARHGEF18, GLI2, CEBPE, INPP1, ADM, RBM15B, CYP3A43,
NQO2, BABAM2, PLXND1, FST, DR1, CMPK1, ELK1, EPB41L1, NTRK2, TMCO1, CREBBP, H4C4, FUBP1, KLHL21, PYGL, CASP2, DRD1, DDX19A, DSCR4, REX1BD, MRPS16, FASTKD2, WASHC4, GFI1B, GNG11,
ZNHIT2, ZPBP, CELSR1, ARHGAP35, BECN1
